Organism: Rattus norvegicus
Source: Enrichr library DrugMatrix
Set type: genes differentially expressed in rat or human cells and tissues after a compound
Resource: https://ntp.niehs.nih.gov/drugmatrix/

Up-regulated or higher (313):
Pfdn5, Shisa5, Ptgds, Rpl29, Trappc2, Chchd3, Glod5, Pxmp4, Ndufb8, Neurl2, Rps17, Bri3, Gk, Scnm1, Eef2, Hexa, Tmem11, Trappc2l, Hacl1, Hspa8, Ankrd10, Rpl23, Adtrp, Cct2, Depp1,
Rps20, Pklr, Atp6v0e2, Capn15, Tpd52l1, Pole4, RGD1565157, Naxe, Acta2, Pdcd6ip, Ehhadh, Acsl1, Smad5, Dapk1, Cbr4, Npm1, Taldo1, Yrdc, Guk1, Amacr, Herpud1, Psme1, Epcam, Ibsp, Tmem223,
Acox1, Slc27a2, Gsta2, Sptbn2, Snrpel1, Zfp746, Cmc1, Iah1, Rps8, Clpx, Fmo1, Eci3, Npc2, Bckdhb, Aqp4, Slc25a30, Ppp1ca, Mbd3, Mrps23, Map4k3, Hadh, Mrps5, Bola1, Nudt7, Slc6a18,
Prdx1, Psmb3, Tmem205, Fcgrt, Snn, Rheb, S100a1, Rpl35a, Tmem82, Slc31a2, Tprg1l, Bach1, Grhpr, Cops9, Dsp, Eef1b2, Cisd1, Gadd45gip1, Atp5po, Tpt1, Trappc6a, Gclc, Churc1, Coq3, Mcrip2,
Fxyd2, Kcna2, Babam2, Tmbim6, Psmb4, Fuca1, Mrpl27, Slc4a11, Mat2b, Gtf2b, Rpl32, Cryab, Rbis, Ldhal1, Sccpdh, Acaa2, Eif2s2, Psmc1, S100a4, Echdc1, Agxt2, Mrps24, Uqcc2, Crat, Nsa2,
H1f0, Ldha, Plaat3, Rtl8a, Mtarc2, Atp6v1h, Tmem256, Hsd17b10, Rnls, Hpgd, Ctsh, Use1, Alad, Tmem50b, Cpt1a, Sult1c2a, Fst, Hprt1, Cyb5b, Pts, Atp5pb, Rap1gap, Kdelr1, Pxmp2, Rps10,
Psma6, Gpha2, Rpl39, Tceal9, C5h1orf210, Exosc4, Nme3, Sar1b, Nit2, Vnn1, Inmt, Ppp1cc, Puf60, Mgll, Gamt, Cisd3, Tmem50a, Acadvl, Wls, Mrps25, Lactb2, Sub1, Gstp1, Retreg1, Cotl1,
C1h11orf58, Vps25, Ndufv2, Acaa1b, Kmt2b, RGD1561181, Tarbp2, Nnt, Thap4, Lamtor1, Mrps16, Laptm4b, Nudt4, Acsl3, Mcee, Hadhb, Bsnd, Anapc11, Atp6v1f, Pbld1, Ndufb11, Luc7l2, L1cam, Btf3, Pex11a,
Mrpl15, Atp5mf, Clcnka, Pold4, Timm10, Rps3a, Habp4, Retsat, Lage3, Slco4a1, Emc3, Picalm, Tbca, Mrps35, Sert1, Dars1, Ldhb, Ephx2, Vps29, Nap1l4, Srsf5, Cmbl, Txndc12, Rps19, Mrpl18,
Adh1c, Uqcrh, Bcas2, Selenoh, Mrpl17, Umod, Rraga, Bdh2, Gclm, Slc22a5, Prdx2, Timm13, Chchd4, Me1, Cltrn, Higd2a, Wfdc2, Spp1, Pdrg1, Chmp5, Tacstd2, Mgat3, Hspe1, Psmd6, Calb1,
Lsm10, Jtb, Mal2, Grpel1, Nipsnap1, Atp6v0b, Araf, Cnn3, Gpx2, Lamtor2, Ndufs2, Lrpprc, Hikeshi, Ppcs, Ncbp1, Ephx1, Cox7b, Akr1b1, Fbxo9, Psma2, Elovl1, Cox14, Capg, Nupr1, Cr1l,
Tmt1a, Rpl12, Ndufb7, Glyatl2, Mccc1, Pdzd11, Fmc1, Ciao2a, Cib2, Eif3g, Snapin, Acadl, Gask1b, Slc22a12, Nit1, Rpl21, Psmc5, Psmd12, Acadm, Eif3h, Rps5, Ddi2, Apcs, Ran, Timm21,
Pex5, Slc25a20, Idh3g, Psmd3, Ndufaf8, Ptpn18, Hoga1, Fbl, Decr1, Suclg1, Ppp1r1b, Macrod1, Dcn

Down-regulated or lower (287):
Rpl10 LOC302085 Atp5f1d Cltc Osgin1 Ywhah Septin4 Dnaaf9 Ankrd13c Col4a1 Cpeb4 Rnf5 Tnc Dusp3 Tmed9 Tagln Cyp2e1 Jun Sptbn1 Gspt1 Tpm4 Cdkn2c Nherf1 Bkgd Ltbp4
Esd Pnp Adora3 Cycs Col6a3 Igfbp3 Nt5e Pgam1 Bnip3l Gpm6a Anp32a Gpx3 Mpc1 Atp1b1 G6pc1 Tff3 Alb Ivns1abp Cxcl16 Rhot1 Sox18 Fbxo7 Coprs Slc3a1 Dio1
Calm3 Igfbp5 Tubb5 Rbm8a Hspbap1 C13h1orf115 Slc25a25 C1qbp Plac8 Ube2b Rab11a Pdia3 Snw1 Arl8b RT1-Da Maf Glmp Skap2 Atp5mc3 Akr7a3 Azi2 Dao Slc4a4 Xylb Scn4a
Glb1 Mrfap1 Fth1 Junb Sparc Rmnd5a Glul Psmd2 Fbln5 Rgs2 Spp2 Adss2 Ankrd46 Aspa Sypl1 Tmem176a Ybx3 Sf3b2 Vdac2 Wsb2 LOC100125365 Tsen34 Apoo Pah Cmpk1
Atrnl1 Thada UGT1A6 Trim35 Mmp2 Sdcbp Hmga2 Dpp4 Slc40a1 Tm9sf2 Cavin3 Kiaa1191 Zfp36l2 Dusp7 Hmgn1 Gadd45a Proc Emc10 G0s2 Mif Ccdc47 Marchf6 Nsmaf Gstt3 Aldh6a1
Tmem51 Pkig Slc25a4 Smagp Scoc Tst Rida Cxcl12 Zfx Lhpp Fhl1 Cxxc5 Uqcrc2 Upb1 Rpp14 Mrps12 Prc1 P4hb Tspan3 Wdr83os Fads1 Cul3 Cd74 Ptprj Hmox1
Adamts1 Acyp1 Cnot2 Prph Tollip Pcbp1 Ehd1 Nek9 Tpd52l2 Dnpep Ddc Phb2 Apoe Rbbp7 Ssna1 Anpep Cfl1 Mesd Flna Stmn1 Cib1 Fbp1 Rnf10 Slc19a1 Gal
Tubb4b Tmcc2 Tmed7 Mgst1 Slc7a12 Snx3 Coa5 Zfp36l1 Sfrp2 Smpd1 Dlat Acsm2 Rab29 Bmal1 LOC103690178 Atf3 Rpsa Gnptg Hao2 Thnsl2 Ndel1 Rfk Mrps7 Haus4 Arl2bp
Ggh Fam120a Slc13a2 S100a16 Rpl6 Mrpl28 Btg2 Acy1 Rarres2 Dgkg Usp5 Anp32e Atp5mc1 Tardbp Immt Alas2 Id3 Banf1 Ubl3 Pgk1 Ndrg1 Tcp1 Slc17a5 Hsbp1 Prkar2a
Tmpo Dab2ip Fos Odc1 Abi3bp Psph Cpq Btbd1 Psmd4 Tns1 Mxd4 Gsta3 Txn1 Tmem14c Nrep Dpp7 Selenop Haao Eif5b-ps1 Sft2d2 Palm2akap2 Marcks Snrpb Ssr2 Uhrf2
LOC690109 Ndufa5 Cryz Hrg Pnrc1 Akr1a1 Msrb1 Cndp1 Bex3 Ammecr1l Hnrnpm Hsd11b2 Sdhb Igsf11 Pgap6 Atp5f1a Cx3cl1 Tpm2 Fahd1 Mrpl10 Lrpap1 Selenof Micos10 Comt Stat3
Fbxw5 Timm8a1 Rexo2 Tagln2 Ier2 Degs1 Nat8f3 Tm9sf1 Canx Manba Txnip Dcxr

Gene list: Bezafibrate-100 mg/kg in Corn Oil-Rat-Kidney-3d
